BRD-K79222491_2-morpholino-9-(thiophen-3-yl)-N-((5-(trifluoromethyl)-1H-benzo[d]imidazol-2-yl)methyl)-9H-purin-6-amine_PC3_6.0_h_10.0_um
Homo sapiens, Harmonizome dataset LINCS L1000 CMAP Signatures of Differentially Expressed Genes for Small Molecules

Set type: small molecule perturbation
Association: gene-small molecule associations by differential expression of gene following small molecule perturbation
Measurement: gene expression by L1000 assay

Increased expression (36):
- TUBA1A (tubulin alpha 1a)
- CRIP2 (cysteine rich protein 2)
- IL1R1 (interleukin 1 receptor type 1)
- PCSK5 (proprotein convertase subtilisin/kexin type 5)
- SERPINE2 (serpin family E member 2)
- AGTR1 (angiotensin II receptor type 1)
- AQP9 (aquaporin 9)
- 1060P11.3
- EFEMP1 (EGF-like fibulin extracellular matrix protein 1)
- DUSP1 (dual specificity phosphatase 1)
- CLU (clusterin)
- ID2 (inhibitor of DNA binding 2)
- ALDH5A1 (aldehyde dehydrogenase 5 family member A1)
- COL3A1 (collagen type III alpha 1 chain)
- SELENBP1 (selenium binding protein 1)
- NFASC (neurofascin)
- LAPTM4B (lysosomal protein transmembrane 4 beta)
- CFB (complement factor B)
- CPM (carboxypeptidase M)
- OLFM4 (olfactomedin 4)
- H2BC21 (H2B clustered histone 21)
- FABP1 (fatty acid binding protein 1)
- L1CAM (L1 cell adhesion molecule)
- RUBCNL (rubicon like autophagy enhancer)
- ATP1B3 (ATPase Na+/K+ transporting subunit beta 3)
- C7 (complement C7)
- CFH (complement factor H)
- PSENEN (presenilin enhancer, gamma-secretase subunit)
- IGFBP2 (insulin like growth factor binding protein 2)
- AEBP1 (AE binding protein 1)
- CRYAB (crystallin alpha B)
- H2BC5 (H2B clustered histone 5)
- ADH1C (alcohol dehydrogenase 1C (class I), gamma polypeptide)
- NUPR1 (nuclear protein 1, transcriptional regulator)
- ALDOB (aldolase, fructose-bisphosphate B)
- RNASE6 (ribonuclease A family member 6)

Decreased expression (67):
- NUP62 (nucleoporin 62)
- TAF5 (TATA-box binding protein associated factor 5)
- CDC25A (cell division cycle 25A)
- KAT6A (lysine acetyltransferase 6A)
- CHERP (calcium homeostasis endoplasmic reticulum protein)
- ATP1B1 (ATPase Na+/K+ transporting subunit beta 1)
- CRNKL1 (crooked neck pre-mRNA splicing factor 1)
- DYRK1A (dual specificity tyrosine phosphorylation regulated kinase 1A)
- MSL2 (MSL complex subunit 2)
- ISG20L2 (interferon stimulated exonuclease gene 20 like 2)
- LTN1 (listerin E3 ubiquitin protein ligase 1)
- COIL (coilin)
- DNAJB1 (DnaJ heat shock protein family (Hsp40) member B1)
- KHDC4 (KH domain containing 4, pre-mRNA splicing factor)
- CBR3 (carbonyl reductase 3)
- AURKA (aurora kinase A)
- BLCAP (BLCAP apoptosis inducing factor)
- MTF2 (metal response element binding transcription factor 2)
- RNMT (RNA guanine-7 methyltransferase)
- ADNP (activity dependent neuroprotector homeobox)
- ACBD3 (acyl-CoA binding domain containing 3)
- DNTTIP2 (deoxynucleotidyltransferase terminal interacting protein 2)
- PHLDA1 (pleckstrin homology like domain family A member 1)
- ADO (2-aminoethanethiol dioxygenase)
- ZCCHC8 (zinc finger CCHC-type containing 8)
- DUSP4 (dual specificity phosphatase 4)
- HMGCS1 (3-hydroxy-3-methylglutaryl-CoA synthase 1)
- JMJD6 (jumonji domain containing 6, arginine demethylase and lysine hydroxylase)
- NGDN (neuroguidin)
- TIPARP (TCDD inducible poly(ADP-ribose) polymerase)
- CCNE1 (cyclin E1)
- OBI1 (ORC ubiquitin ligase 1)
- RBM15 (RNA binding motif protein 15)
- RLF (RLF zinc finger)
- HMOX1 (heme oxygenase 1)
- KEAP1 (kelch like ECH associated protein 1)
- TICAM1 (TIR domain containing adaptor molecule 1)
- HOXA1 (homeobox A1)
- FOSL1 (FOS like 1, AP-1 transcription factor subunit)
- DBF4 (DBF4-CDC7 kinase regulatory subunit)
- RSRC2 (arginine and serine rich coiled-coil 2)
- CDC25B (cell division cycle 25B)
- NXT1 (nuclear transport factor 2 like export factor 1)
- PLAGL2 (PLAG1 like zinc finger 2)
- GINS1 (GINS complex subunit 1)
- CDK7 (cyclin dependent kinase 7)
- DUSP7 (dual specificity phosphatase 7)
- TSC22D2 (TSC22 domain family member 2)
- FOXO3 (forkhead box O3)
- PPARG (peroxisome proliferator activated receptor gamma)
- RRP1B (ribosomal RNA processing 1B)
- TBP (TATA-box binding protein)
- SCGB2A2 (secretoglobin family 2A member 2)
- SERTAD2 (SERTA domain containing 2)
- MTPAP (mitochondrial poly(A) polymerase)
- UBXN7 (UBX domain protein 7)
- POLR1D (RNA polymerase I and III subunit D)
- CASP3 (caspase 3)
- YTHDC1 (YTH N6-methyladenosine RNA binding protein C1)
- KYNU (kynureninase)
- CCNA2 (cyclin A2)
- ARHGEF2 (Rho/Rac guanine nucleotide exchange factor 2)
- NET1 (neuroepithelial cell transforming 1)
- DLK1 (delta like non-canonical Notch ligand 1)
- TFF3 (trefoil factor 3)
- SMAD3 (SMAD family member 3)
- SUV39H1 (SUV39H1 histone lysine methyltransferase)
